Organism: Homo sapiens
Source: Enrichr library LINCS L1000 Chem Pert
Set type: genes differentially expressed after treatment with a drug or compound
Resource: https://clue.io/

Up-regulated or higher (110):
HSPH1 TRPM3 CAPRIN1 EI24 OGT SLC22A1 NR1H2 TBC1D1 CYP46A1 RFX1 ALOX5AP GRK6 BMP3 SPAG4 CEP76 RFPL2 DDX27 PUF60 HSPG2 ITGA2B PDE4DIP ADARB1 COL11A1 CREB1 FBXO9
KAT8 SLC27A3 DCAF11 SYNRG NRG1 IDUA CD33 KIF14 DAXX AASS CYP2E1 FZD7 WFDC8 AQP1 RNF34 ELOVL6 NRF1 COX7A2 AAK1 IFNGR1 BEND5 INVS TCP11L1 NRXN3 H3-3B
WASHC3 BMAL1 PLXNA1 GRIN1 CCND2 ANKRD12 IGHM DTL ATP6V0A1 BAD CCNA2 EP300 DUT ITCH STX1A SYNGR3 CLN3 TADA3 ZSCAN32 ERBB3 MELK SIKE1 COX7B PKP3 MTCL1
SMC1A ZNF862 COCH LAMA3 AKAP9 GNAQ RPL18 PTK2B ANK1 NSUN6 AK2 KAZALD1 CHRNG CDHR1 ADCY1 CD81 GYS1 SSTR3 COL16A1 GABBR1 PRAMEF12 AFTPH COL10A1 NOX1 CASKIN2
MBNL2 HFE ZNF821 ERLIN1 CRBN ITPR2 INHBE CHD8 PRAMEF11 IL17RC

Down-regulated or lower (75):
MYO1F DPP6 BID NPC1 CEP72 CDK10 CNTN2 CHRD DIPK2B FSD1 GCAT EIF2B3 COBLL1 CD4 PSMB10 UBE3C CD80 ATP5MG LGALS8 TJP1 RPP38 CTNNA1 ADAMTS7 ARF1 DDR1
NAXD DCT DOCK9 ARHGAP28 ETS2 IHH ACTN4 CYP2A6 PRKACA EHMT1 GABRP KXD1 CCL5 CDK17 ADRA1A FAM224A HTATSF1 ANGPT2 VGLL4 C9 ARID3B LDB3 ERN1 CYBA GAS2
SMNDC1 AP1M2 GDI2 CALU DSG2 OR10J1 AMACR NMT1 FDFT1 BBS4 GYG2 DTNA CAMK2A UBR7 RAC2 GAD1 NTRK2 IL13RA1 DEPDC5 ADGRB3 CDK2 GM2A CABIN1 EP400 WNT6

Set: CPC006 PL21 6H-BRD-K68548958-20.0
